Adenosine_SW 900
Homo sapiens, Harmonizome dataset Tahoe Therapeutics Tahoe 100M Perturbation Atlas

Adenosine perturbation in SW 900 cell line (Tahoe Therapeutics)

Set type: drug perturbation
Association: gene-drug perturbation associations by differential expression of gene following drug perturbation
Measurement: gene expression by RNA-seq

Increased expression (100):
- VEGFA (vascular endothelial growth factor A)
- AKAP12 (A-kinase anchoring protein 12)
- HLA-B (major histocompatibility complex, class I, B)
- STC2 (stanniocalcin 2)
- TMEM156 (transmembrane protein 156)
- FTL (ferritin light chain)
- MT2A (metallothionein 2A)
- SFTPA2 (surfactant protein A2)
- ITGA3 (integrin subunit alpha 3)
- MLPH (melanophilin)
- CDH11 (cadherin 11)
- AHNAK2 (AHNAK nucleoprotein 2)
- LOXL2 (lysyl oxidase like 2)
- DCBLD2 (discoidin, CUB and LCCL domain containing 2)
- LRP5 (LDL receptor related protein 5)
- HIPK2 (homeodomain interacting protein kinase 2)
- SMAD3 (SMAD family member 3)
- RPS3 (ribosomal protein S3)
- IGF2 (insulin like growth factor 2)
- DUSP6 (dual specificity phosphatase 6)
- SOX4 (SRY-box transcription factor 4)
- PITPNC1 (phosphatidylinositol transfer protein cytoplasmic 1)
- CST3 (cystatin C)
- PLEC (plectin)
- FOS (Fos proto-oncogene, AP-1 transcription factor subunit)
- EZR (ezrin)
- ST3GAL1 (ST3 beta-galactoside alpha-2,3-sialyltransferase 1)
- LMNA (lamin A/C)
- TMED9 (transmembrane p24 trafficking protein 9)
- MAPKAPK2 (MAPK activated protein kinase 2)
- SEPTIN9 (septin 9)
- CD55 (CD55 molecule (Cromer blood group))
- PPP1R15A (protein phosphatase 1 regulatory subunit 15A)
- CTSB (cathepsin B)
- P4HA1 (prolyl 4-hydroxylase subunit alpha 1)
- GLUL (glutamate-ammonia ligase)
- FTH1 (ferritin heavy chain 1)
- ANGPTL4 (angiopoietin like 4)
- SPSB1 (splA/ryanodine receptor domain and SOCS box containing 1)
- NECTIN2 (nectin cell adhesion molecule 2)
- FLNA (filamin A)
- CAPN2 (calpain 2)
- ADAM8 (ADAM metallopeptidase domain 8)
- HPCAL1 (hippocalcin like 1)
- ATN1 (atrophin 1)
- PHC2 (polyhomeotic homolog 2)
- DHRS3 (dehydrogenase/reductase 3)
- AOPEP (aminopeptidase O (putative))
- EGFR (epidermal growth factor receptor)
- PRRC2C (proline rich coiled-coil 2C)
- BNIP3 (BCL2 interacting protein 3)
- LAMA4 (laminin subunit alpha 4)
- ACTG1 (actin gamma 1)
- BASP1 (brain abundant membrane attached signal protein 1)
- IL6 (interleukin 6)
- LPCAT1 (lysophosphatidylcholine acyltransferase 1)
- SAMD4A (sterile alpha motif domain containing 4A)
- LAMB3 (laminin subunit beta 3)
- ITGB5 (integrin subunit beta 5)
- HSPA8 (heat shock protein family A (Hsp70) member 8)
- IFI6 (interferon alpha inducible protein 6)
- SRRM2 (serine/arginine repetitive matrix 2)
- NFE2L1 (NFE2 like bZIP transcription factor 1)
- TCIM (transcriptional and immune response regulator)
- OBSCN (obscurin, cytoskeletal calmodulin and titin-interacting RhoGEF)
- RPL37A (ribosomal protein L37a)
- EIF4H (eukaryotic translation initiation factor 4H)
- ZFP36L1 (ZFP36 like 1 zinc finger CCCH-type)
- NPAS2 (neuronal PAS domain protein 2)
- ENO2 (enolase 2)
- SHB (SH2 domain containing adaptor protein B)
- HLA-C (major histocompatibility complex, class I, C)
- AHDC1 (AT-hook DNA binding motif containing 1)
- SLC6A6 (solute carrier family 6 member 6)
- ZMIZ1 (zinc finger MIZ-type containing 1)
- TSPYL2 (TSPY like 2)
- EEF1A1 (eukaryotic translation elongation factor 1 alpha 1)
- RPL36 (ribosomal protein L36)
- EMP1 (epithelial membrane protein 1)
- AREG (amphiregulin)
- RNASEH2A (ribonuclease H2 subunit A)
- CNIH3 (cornichon family AMPA receptor auxiliary protein 3)
- MYH9 (myosin heavy chain 9)
- SUPT5H (SPT5 homolog, DSIF elongation factor subunit)
- WWTR1 (WW domain containing transcription regulator 1)
- TPR (translocated promoter region, nuclear basket protein)
- SVIL (supervillin)
- ATP2B4 (ATPase plasma membrane Ca2+ transporting 4)
- NFATC2 (nuclear factor of activated T cells 2)
- SF3B1 (splicing factor 3b subunit 1)
- DUSP12 (dual specificity phosphatase 12)
- TSC22D1 (TSC22 domain family member 1)
- PTPRF (protein tyrosine phosphatase receptor type F)
- NTN4 (netrin 4)
- ABCC3 (ATP binding cassette subfamily C member 3)
- NCOR2 (nuclear receptor corepressor 2)
- RACK1 (receptor for activated C kinase 1)
- TMSB10 (thymosin beta 10)
- FAM13A (family with sequence similarity 13 member A)
- RUNX2 (RUNX family transcription factor 2)

Decreased expression (100):
- PTGS2 (prostaglandin-endoperoxide synthase 2)
- CANX (calnexin)
- GAPDH (glyceraldehyde-3-phosphate dehydrogenase)
- HSP90B1 (heat shock protein 90 beta family member 1)
- HSPA5 (heat shock protein family A (Hsp70) member 5)
- CXCL8 (C-X-C motif chemokine ligand 8)
- VCL (vinculin)
- FNDC3B (fibronectin type III domain containing 3B)
- NRG1 (neuregulin 1)
- HNRNPA2B1 (heterogeneous nuclear ribonucleoprotein A2/B1)
- SOD2 (superoxide dismutase 2)
- AHR (aryl hydrocarbon receptor)
- GBE1 (1,4-alpha-glucan branching enzyme 1)
- NPM1 (nucleophosmin 1)
- ARID4B (AT-rich interaction domain 4B)
- EXT1 (exostosin glycosyltransferase 1)
- CENPF (centromere protein F)
- TAS2R14 (taste 2 receptor member 14)
- AEBP2 (AE binding protein 2)
- LCORL (ligand dependent nuclear receptor corepressor like)
- MAP4K4 (mitogen-activated protein kinase kinase kinase kinase 4)
- EPS8 (EGFR pathway substrate 8, signaling adaptor)
- SPAG9 (sperm associated antigen 9)
- ZSWIM6 (zinc finger SWIM-type containing 6)
- PABPC1 (poly(A) binding protein cytoplasmic 1)
- BIRC6 (baculoviral IAP repeat containing 6)
- P4HB (prolyl 4-hydroxylase subunit beta)
- ETNK1 (ethanolamine kinase 1)
- MKLN1 (muskelin 1)
- RBPJ (recombination signal binding protein for immunoglobulin kappa J region)
- TRIO (trio Rho guanine nucleotide exchange factor)
- PLEKHA5 (pleckstrin homology domain containing A5)
- YWHAZ (tyrosine 3-monooxygenase/tryptophan 5-monooxygenase activation protein zeta)
- VMP1 (vacuole membrane protein 1)
- UBR5 (ubiquitin protein ligase E3 component n-recognin 5)
- PHLDA1 (pleckstrin homology like domain family A member 1)
- RAB1A (RAB1A, member RAS oncogene family)
- PTK2 (protein tyrosine kinase 2)
- INTS6 (integrator complex subunit 6)
- HIF1A (hypoxia inducible factor 1 subunit alpha)
- AP3B1 (adaptor related protein complex 3 subunit beta 1)
- RICTOR (RPTOR independent companion of MTOR complex 2)
- ZC3HAV1 (zinc finger CCCH-type containing, antiviral 1)
- SUCO (SUN domain containing ossification factor)
- SEC31A (SEC31 homolog A, COPII component)
- ZNF292 (zinc finger protein 292)
- NCOA7 (nuclear receptor coactivator 7)
- RBM39 (RNA binding motif protein 39)
- TRA2A (transformer 2 alpha homolog)
- KMT2E (lysine methyltransferase 2E (inactive))
- SYT1 (synaptotagmin 1)
- HSP90AB1 (heat shock protein 90 alpha family class B member 1)
- MBD5 (methyl-CpG binding domain protein 5)
- HUWE1 (HECT, UBA and WWE domain containing E3 ubiquitin protein ligase 1)
- COPA (coat protein complex I subunit alpha)
- TFG (trafficking from ER to golgi regulator)
- CPEB4 (cytoplasmic polyadenylation element binding protein 4)
- COG5 (component of oligomeric golgi complex 5)
- ZC3H11A (zinc finger CCCH-type containing 11A)
- PKM (pyruvate kinase M1/2)
- CLTC (clathrin heavy chain)
- ITGA2 (integrin subunit alpha 2)
- ASPM (assembly factor for spindle microtubules)
- ZMYM2 (zinc finger MYM-type containing 2)
- NAP1L1 (nucleosome assembly protein 1 like 1)
- GLIS3 (GLIS family zinc finger 3)
- ASH1L (ASH1 like histone lysine methyltransferase)
- ZFAND3 (zinc finger AN1-type containing 3)
- GOLT1B (golgi transport 1B)
- RHEB (Ras homolog, mTORC1 binding)
- SPDYA (speedy/RINGO cell cycle regulator family member A)
- ARIH1 (ariadne RBR E3 ubiquitin protein ligase 1)
- CALU (calumenin)
- KDM5B (lysine demethylase 5B)
- MAP3K2 (mitogen-activated protein kinase kinase kinase 2)
- BRAF (B-Raf proto-oncogene, serine/threonine kinase)
- TRAM1 (translocation associated membrane protein 1)
- SPTBN1 (spectrin beta, non-erythrocytic 1)
- RNF145 (ring finger protein 145)
- ANLN (anillin, actin binding protein)
- ABCA1 (ATP binding cassette subfamily A member 1)
- SDCBP (syndecan binding protein)
- NEK7 (NIMA related kinase 7)
- FRYL (FRY like transcription coactivator)
- VIM (vimentin)
- TOP2A (DNA topoisomerase II alpha)
- TBL1XR1 (TBL1X/Y related 1)
- TMEM165 (transmembrane protein 165)
- HYCC1 (hyccin PI4KA lipid kinase complex subunit 1)
- MIS18BP1 (MIS18 binding protein 1)
- FNDC3A (fibronectin type III domain containing 3A)
- LRRC23 (leucine rich repeat containing 23)
- HELZ (helicase with zinc finger)
- XPO1 (exportin 1)
- CADM1 (cell adhesion molecule 1)
- GPATCH2L (G-patch domain containing 2 like)
- NUFIP2 (nuclear FMR1 interacting protein 2)
- MAP4K5 (mitogen-activated protein kinase kinase kinase kinase 5)
- SEPTIN7 (septin 7)
- NUP58 (nucleoporin 58)
